Organism: Homo sapiens
Source: Harmonizome dataset NIBR DRUG-seq U2OS MoA Box Gene Expression Profiles
Set type: drug perturbation
Association: gene-drug perturbation associations by differential expression of gene following drug perturbation
Measurement: gene expression by RNA-seq

Increased expression (3):
EIF4EBP1, MYDGF, PPDPF

Decreased expression (2):
COTL1, TPM1

Gene set: AA-88-PJ86_10uM
Dose=10uM, 3-chloro-5-(7-chloro-1-propyl-1H-benzo[d]imidazol-2-yl)-N-(6-methylpyridin-3-yl)pyridin-2-amine, mgluR5 Antagonists targeting GRM5 (Novartis, 51033723)
Link: https://pubchem.ncbi.nlm.nih.gov/compound/51033723
